# BRD-K62758843

Organism: Homo sapiens
Source: Harmonizome dataset LINCS L1000 CMAP Chemical Perturbation Consensus Signatures
Set type: small molecule perturbation
Association: gene-small molecule associations by differential expression of gene following small molecule perturbation
Measurement: gene expression by L1000 assay

Increased expression (198):
INSL3, ASCC3, GIMAP6, CDC14A, AOAH, EBI3, BCAT2, RAD17, TMEM176B, ST7L, ALDH3A2, SLITRK5, ATG3, RTN2, GRM8, TAF11, UBE2J1, MMP10, TBCCD1, VCAM1, RGN, TMEM176A, ARB2A, RABIF, TCP11,
PLXNC1, AGL, NUP88, PDHA2, CXCL6, NR1H2, DDX4, KCNMB2, NAT8B, CDC42EP3, RBMS3, IL1B, GBP1, TRAPPC8, LST1, UFM1, RBM8A, IFITM1, GUCY1B1, KCNB2, ARHGAP28, SMYD3, ATPAF2, PLAAT3, KHDRBS3,
TES, PRM1, TOP3A, STS, CD300A, YARS2, FUT1, TASL, GIMAP4, ARMC8, DPP4, SLAMF7, MRPL2, APOA1, ASPA, AOX1, CLPB, UBQLN3, IFITM2, PSTPIP2, ONECUT2, TRIM37, OTOR, CXCL1, COX16,
SEH1L, TMSB4Y, NUDT15, BRDT, MEST, GNPAT, NAV3, ETV7, FUT8, SENP5, OPA1, C2, PTPRG, MRPS10, SLC35A5, OTC, USP32P2, SAMHD1, PRKACA, RRP15, NECTIN3, PLG, IL36G, BMP8B, DNASE1L3,
MYO1F, STX8, NACA4P, PI3, HCFC2, CAPZA1, TNP1, ATP10B, ITGA4, ANKRD2, NABP1, TNFSF4, TACO1, OXCT2, SMCP, PSMC5, ETNK2, ADAM30, SOS2, FST, CLDN1, AMACR, SOCS7, PRR15L, ACTL7A,
RNF43, CHRM3, ANGEL2, CKAP2, COPS3, SHISAL1, HCN2, FPR1, SPANXD, MTRR, AIF1, IL18R1, RGS3, SLC12A6, COX10, USP48, FAT2, LILRA1, TBXAS1, MTREX, DKK4, CYP3A7, LEPR, TRIAP1, GID4,
NEFH, CREB3L1, CX3CR1, DPYD, IL15, PIWIL2, MRPS15, SOD3, ATP8A2, PAK1IP1, NID1, ODF1, ABCA8, RAP1B, DPYSL3, TSPAN12, FARS2, ADH5, C1QTNF1, MMP2, NHLH2, CSF3, XPNPEP2, PPP4R1, ACTL6A,
RWDD1, UBE3B, TSBP1, INTS7, PTP4A3, ACTN3, HMGN4, NYX, CD302, TLL2, HSD17B8, ABHD8, SOCS2, PART1, PCYOX1L, CFTR, RARRES2, CDH6, FBXO28, PRKCI, ZBED2, WDR3, TNFRSF17

Decreased expression (178):
SERTAD3, SLC16A6, CIB1, CRIP1, PDXDC1, MSX1, SEC24B, ZNF280A, PDCD6IP, PPP1R3C, COL9A3, INSL4, SLC2A11, TRAK1, CHCHD2, RAMP1, CFAP44, UGP2, NXPH4, MYOC, IQCK, RHPN1-AS1, AHSA1, ASPH, FMOD,
PCNT, SLC16A10, FOXC1, AMFR, STYK1, RAB5IF, DHRS2, LRBA, GALNT12, CA8, ADTRP, HMGN1, MPC2, SCUBE2, GORASP1, HRK, SMO, CALU, ELANE, ZNF107, RPS20, MIA, PRDX1, LRIG1, MAEA,
ACSBG1, MCOLN3, DOCK1, GGA2, CATSPERB, GRIA2, FLNB, COMT, TESC, RNFT2, UNC5B, ELOVL1, SCTR, GOLGA4, COL11A2, FGFR3, PGD, NUDT18, SLC25A5, SCAND2P, AGTR2, FA2H, CABIN1, SMOX, PLEC,
HSP90AA1, ITPR1, ZDHHC11, RASA4, TMBIM1, RHOF, STX4, EIF1B, ADCY2, GSTT2, BCR, GSPT1, SERHL2, PDCD6, GORASP2, DDT, SLBP, REPS1, RPGRIP1L, PDE8A, L3MBTL1, SEC23IP, ARHGAP17, TRPC4AP, STK24,
ZNF75D, POR, SLC4A4, DLL3, ATP6V1F, FGFR1, MARK2, NQO1, INPP5A, FKBP4, SEC61A2, DNMBP, AKR1B10, JOSD1, ARL14, GDE1, SNX27, ZFYVE21, ABCC1, RETREG1, SDF4, GABRD, PIERCE1, IRF5, KRT85,
GCNT3, PEX11A, BZW1, F13A1, MUC5AC, ACVR2B, ARHGAP44, P4HB, DGKG, CREBZF, CXCR5, DDIT4, PLK3, DIP2C, GRB10, DNAJC10, PSCA, PABPC1, MFSD6, TFG, ATP1B3, PLEKHB1, ARHGAP32, OMG, TASOR2,
MPO, NFX1, SMARCC1, PLXNA3, SLC22A5, ALPG, AOC2, PRKDC, PHKA1, CLMN, TENT5A, FBXO41, HSPE1, SLC26A10P, RPSA, PNLIPRP1, CD5, AHNAK, DGUOK, NPHP4, ATP1B2, ID1, GNAZ, TACC2, TMEM127,
PLP2, HMGA2, CRIP2
